Organism: Mus musculus
Source: Enrichr library HDSigDB Mouse 2021
Set type: gene signatures collected for Huntington's disease research
Resource: https://www.hdinhd.org/

Genes (1534):
Fabp3, Insyn2a, Atraid, Cgrrf1, Shd, Pigu, Chst9, Chchd2, Wscd1, Slc35h1, Adgrb1, Lratd2, Nt5e, Cib1, Rab2a, Fuca2, Ostf1, Tk2, Cldn3, Cnot7, Shc4, Synj2bp, Top2b, Aga, Tspan13,
Tmem121b, Pgpep1, Plch1, Fbxo22, Fbl, Cacng2, Rarb, Hsbp1, Bnip1, B3galt5, Osbpl5, Lum, Nme6, Slc25a45, Zyx, Pomc, Sod2, S100a11, Rbis, Coa3, Bloc1s4, Spryd3, Mrpl43, Cspg5, Cish,
Gfra4, Ndufs4, Bhlhe22, Srsf2, Igbp1, Mrps11, Haus4, Lima1, Mrpl57, Mrpl52, Lypla1, Crem, Dusp28, Dmrtb1, Tmem132e, Ppif, Rhbdd3, Mlf2, Nos1, Cep68, Vstm2a, Mrpl10, Ccdc166, Msrb1, Inip,
Fmc1, Slc46a1, Snurf, Polr2k, Spock3, Tmem242, Trub1, Ten1, Ascl1, Chchd6, Nop10, Nubpl, Me3, Tspan7, Plaat1, Trim9, Dynlrb1, Ercc2, Mfsd1, Mrpl18, Rab3c, Mrpl38, Ddit3, Fam110b, Ttc32,
Rbm18, Pigp, Trak1, Ppp1r8, Snx22, Gjc1, Pcdhac2, Lrr1, Hexim2, Spata24, Optn, Rcc1, Lrrn3, Elmo1, Tspan3, Pradc1, Top1mt, Whrn, Rnf13, Hey2, Pfkl, Acta1, Pex11b, Socs2, Fxn,
Pgls, Slc7a4, Slc35e4, Acsl5, Vps25, Ifitm10, Syngr1, Gfra1, Hpcal4, Abhd12, Asic2, Araf, Mgat5b, Ino80b, Ndufa7, Gcgr, Ccdc97, Fkbpl, Babam1, Golm2, Prmt7, Ncoa4, Morn2, Pin4, Jpx,
Rpp25, Os9, Pigg, Gria4, Gfod2, Ethe1, Unc119, Flywch2, Fjx1, Mrps5, Ankrd13b, Tmem38a, Mff, Tmem179b, Prrt4, Ube2n, Vstm2b, Ripor3, Exosc5, Ndufaf3, E2f3, Dact2, Pdxk, Pex19, Rnf157,
C1ql1, Ankrd24, Cyld, Psmb10, Scand1, Paqr9, Mrps10, Ap3s2, Pttg1ip2, Epop, Sft2d2, Stac2, Prcp, Abcb9, Gad1, Ttc7b, Susd5, Glis2, Lratd1, Pdxdc1, Adrb2, Clpp, Lingo1, Frmd3, Dynlt3,
Brinp3, Bcl7b, Cfap410, Maneal, Tnfrsf21, Chchd10, Masp1, Slc35a3, Galt, Phf20l1, Ankib1, Dtd2, Ttyh1, Ccn4, Eml2, Arsb, Hras, Hnrnpab, Cdk5, Pctp, Rnaseh2c, Bak1, Gusb, Tmem138, Clcn5,
Rfc2, Amigo1, Fkbp1a, Itpa, Flvcr1, Manbal, Tmem179, Mrps21, Armc7, Trnau1ap, Lrfn5, Cd8a, Trpc6, Ndufb7, Sp5, Disp3, Chrac1, Phf1, Ly6h, Mrpl44, Vxn, Zcchc4, Hspa1b, Dhrs3, Clns1a,
Lrrtm4, Ephb6, Rnasek, Kcnn1, Ric8a, Snrpf, Ssbp4, Ppihl, Prtn3, Bpgm, Ddah2, Sae1, Syk, Plekha4, Mydgf, Akap13, Ccnd2, Dcaf4, Lamtor4, Nrsn2, Syndig1, Mpi, Ptp4a3, Mob2, Rac3,
Eme2, Grm8, Usp21, Rhoc, Tubb3, Rfng, Ndufa11, Fbxw2, Rora, Olfml3, Tomm40, Tmem268, Mrps34, Ctc1, Agtrap, Toe1, Pced1a, Klhdc8a, Mir425, Chchd2l2, Arpc4, Efna3, Ttc9c, Slirp, Txlnb,
Hint2, Zwint, Mras, Kctd8, Gldc, Adi1, Sap18, Mettl22, Wfs1, Ankrd34b, Rtn4, Snx7, Ndufs3, Ckap4, Pcdhb18, Auh, Tifa, Ccnq, Rinl, Tex264, Nisch, Gna13, Psmc3ip, Ap2s1, Eln,
Nsg1, Tor1aip1, Ndfip1, Pcsk1n, Tcerg1l, Comtd1, Antxr2, Srp14, Ramacl, Mtus1, Arhgap8, Dgat2, Pxdc1, Dhx58, Kcp, Brat1, Pigh, Atp1a3, Dnajb5, Nolc1, Rnf25, Fhit, Cplx3, Itgae, Prelid1,
Ndufb10, Tmed10, Meis3, Rusc1, Tle5, Stx6, Adk, Gnptg, Rpusd3, Arg1, Upp2, Kcng4, Nudt2, Syngr2, Glrx3, Insrr, Arl4c, Celf3, Smim8, Cfap20dc, Lamb3, Wdr1, Tpgs2, Armcx6, Rab26,
Slc25a26, Lrrc8d, Ern1, Med30, Eva1c, Rassf6, Thg1l, Rcl1, Ubox5, Tmem106c, Mtfp1, Sh3bgrl3, Cdkn2d, Cdkl3, Hspa9, Dipk1b, Prkcg, Lypd6, Pak1, Malsu1, Mecr, Tmem204, Neurog2, Fzd8, S100a1,
Nqo2, Gng4, Ss18l1, Bloc1s5, Mbtps1, Aen, Krt28, Prss55, Prcd, Gpr146, Neto1, Tmem117, Uxt, Zmynd19, Htatsf1, Cplx1, Sat1, Ankrd13c, Mrpl27, Map2k2, Siae, Cox6b2, Kcnu1, Ndufaf5, Uqcr10,
Tmem147, Ndufv2, Rcn1, Mpp7, Gas6, Wwox, Kcnip3, Aldh16a1, Rrp1, Nrg2, Nr1d1, Swsap1, Psmd8, Mrpl23, Dnajc30, Skor1, Plcxd1, Neu1, Abhd15, Bcat1, Fam229b, Nectin1, Scoc, Gnal, Pam,
Grid1, Sipa1, Bloc1s3, Dmbx1, Nans, Plxna4, St3gal6, Sec11c, Rps27, Lurap1l, Slpi, Tmem175, Chid1, Ago3, Gpr137b, Acp1, Cabp1, Pnck, Pdcd5, Cab39l, Med6, Ccl17, Bri3bp, Hnmt, Pigbos1,
Rad18, Mbd2, Thap4, Parl, Grm3, Ppp2r5e, Mbd1, Dgcr6, Fuca1, Gdpd3, Iglon5, Cmc2, Nnat, Rpp14, Ap4s1, Plxnc1, Osbpl10, Pip5k1a, Sla, Cdk4, Glrx2, Ednrb, Cltrn, Tbca, Ar,
Cntn4, Nrtn, Atp6v1g2, Nipsnap1, Polr2e, Gadd45gip1, Man1b1, Clip4, Ube2s, Grin2d, Chrnb1, Ero1a, Pcdha1, Lmntd2, Nr2c2ap, Abcf1, Hpca, Emp3, Fam217b, Sphk1, Commd6, Ppcs, Tnnc2, Med31, Zbtb8os,
Igfbp4, Saxo2, Dynlt2b, Hspa14, Inafm1, Arhgef16, As3mt, Rogdi, Tspan15, Mrpl33, Acsf2, Krt1, Oscp1, Gsto1, Krt5, Pmm1, Phf3, Mxra8, Fbxl4, Ptrh1, Syt16, Pcdhac1, Ddx5, Isoc1, Oxld1,
Timm17b, Hyal2, Fhod3, Nln, Akip1, Msrb2, Tnfsf12, Mgrn1, Mvb12a, Acss2, Haus2, Tmem216, Calm1, Mlx, Pfdn5, Cmss1, Oxt, Trmt1, Tm2d3, Taf12, Mtfmt, Grin3a, Nsun6, Egfr, Kdg4,
Bscl2, Mob3c, Mettl1, Ttc9, Prorp, Nbas, Pcdhb19, Tmem203, Steap2, Map1lc3a, Ptgds, Babam2, Minar2, Fsbp, Tm4sf1, Slc22a8, Klf16, B3galt1, Elapor1, Alkbh2, Lrrc57, Yif1a, Gsc2, Lbx1, Serpini1,
Bola2, Mia, Hcfc1r1, Cables2, Tmco1, Arl15, Cfl1, Nceh1, Taok3, Cenpw, Uqcrb, Cmtm3, Them6, Rab4b, C1qtnf4, Adgrv1, Nrp2, Alg12, Czib, Plk2, Ube2f, Snrpn, Gpr108, Tpst1, Tbx18,
Ubl5, Anapc11, Mrps25, Rab11fip4, Aldh18a1, Mcoln1, Txnrd2, Lsm3, Slc51b, Ube2l3, Nim1k, Retreg2, Lims2, Gadd45a, Cnbd2, Timcc, Rab1b, Mocs2, Uqcc2, Derl3, Mrpl13, Cacnb1, Efr3a, Bysl, Dusp19,
Hpdl, Ksr1, Cmtm7, Cnpy2, Mdp1, Ccdc159, Lce3c, Snrpd3, Thyn1, Serinc1, Lmf1, Slc35e1, Hmg20b, Scrt2, Tpsb2, Dpm1, Tmem33, Ttbk2, Nek2, Mttp, Nfkbie, Slc1a1, Coq10a, Mrm2, Dcaf12,
Pparg, Tmem158, Slc32a1, Vps39, Rab13, Mzt1, Txnrd1, Sftpc, Hcn1, Dnajb3, Map2k4, Slc17a9, Fn3k, Dcun1d5, Idh3a, Tuft1, Asl, Chchd1, Pomp, Atg13, Sirt5, Acyp2, Sh3rf3, Trpm2, Rnf180,
Cox7b2, Gtpbp4, Plppr1, Adck1, G0s2, Dmac2, Haghl, Rnd1, Rex1bd, Nol8, Cradd, Cenpx, Scnn1g, Pcdha4b, Phyh, Ccdc74a, Srp9, Chchd3, Tnnc1, Btbd19, Elmod3, Rps17, Hk1, Asb1, Adamts8,
Rnf14, Csf2ra, Drc10, Asap1, Rps27l, Cdan1, Polr2f, Polr2h, Mrpl45, Slc35c1, Saxo6, Dusp26, Prkcd, Hecw1, Nfs1, Nmt2, Nanos1, Neurod6, Hs6st1, Lrrc24, Scn8a, Mrpl15, Akna, Abcb8, Cdo1,
Ppp3cc, Ube2d1, Memo1, Sdhaf4, Dusp10, Plppr4, Cav1, St8sia1, Srr, Taf8, Sting1, Commd7, Slc22a6, Shisa6, Me1, Lmo1, Lrrn2, Prkcz, Pold4, Apcdd1, Csf1, Gpr162, Slc5a11, Tox3, Phf24,
Tmbim4, Zdhhc14, Birc3, Mapk13, Osbpl1a, Gaa, Drap1, Bcor, Dcaf7, Gla, Inca1, Hdlbp, Ggnbp1, Sf3b6, Sdhc, Sertad3, Denr, Plpp1, Sec61g, Rad54b, Pfkfb2, P2rx4, Hacd3, Nol3, Nkd1,
Mospd3, Fam89a, Fgf13, Atcay, Islr, Cyp7b1, Kcnq1, Rnaseh2b, Pbk, Plbd2, Lrrc38, Tspan6, Cacna2d3, Ptpre, Abcd2, Tmem70, Slc5a2, Plcb1, Lsm11, Ocel1, Micos10, Arl4d, Itpr2, Entpd4, Lpcat4,
Mcts2, Bet1, Rhbdd2, Parm1, Isca1, Cx3cl1, Gpr17, Uqcrh, Mta1, Slc35f6, Abracl, Neurod4, Cldn10, Rnpc3, Nkain1, Tatdn1, Churc1, Camkmt, Atat1, Gucy1b1, Plppr2, Ankrd42, Ankrd39, Med9, Cdc37l1,
Prdm8, Chst1, Abhd11, Mlip, Mlec, Arrdc4, Mrs2, Cacng4, Edn1, Slc25a38, Kcnc4, Psmg4, Plaat3, Dgcr2, Ankrd13d, Tram1l1, Pcdha2, Ret, Atl2, Sema4g, Fam91a1, Rnf5, Rspo2, Rai2, Borcs8,
Pcdha9, Ttll9, Elob, Olfm2, Bcl2l12, Ubxn10, Ndor1, Tbpl1, Tcf15, Mok, Tbc1d30, Lrrc4b, Decr2, Slc25a39, Pigx, Tg, Egln3, Trim27, Adamts15, Mmut, Kit, Rbx1, Pla2g12a, Pcbd2, Myo16,
Abhd8, Stard6, Gabra3, Lyrm2, Rbm10, Slc20a2, Fbll1, Orai1, Fam171a1, Rad51d, Ube2c, Anapc15-ps, Rrp7a, Commd3, Amn1, Prepl, Slc24a2, Akt1s1, Ivns1abp, Hkdc1, Fbxo9, Rassf8, Fundc1, Got2, Olig2,
Hcn3, Sh3bp4, Pex11g, Nt5m, Tmem14a, Casp7, Xrcc3, Ip6k2, Hbegf, Nudt18, Ctsz, Grhpr, Phyhipl, Tomm6, Tmem120a, Cibar1, Bola1, Ppa2, Aqp6, Mtor, Jkamp, Cuta, Mgat2, Prickle4, Wdr53,
Pcdha11, Ift27, Ece2, Pcdha10, Camk1g, Micos13, Nudt14, Rtn4ip1, Dctn3, Xxylt1, Zdhhc8, Nfu1, Ptger4, Bsg, Spr, Dnaja4, Parn, Lin7b, Vamp2, Mcts1, Mid2, B3galt2, Wtap, Atp5pb, Noxo1,
Cyb561d2, Rmdn2, Ufsp1, Arhgef26, Kcns2, Aldh4a1, Mrpl21, Igfbp3, Slc4a8, Lsm10, Necap1, Sema3e, Lysmd2, Epha7, Snx21, Snta1, Prdx5, Tspan33, Rpa3, Wdr37, Adamts2, Ctnnbip1, Rpl22, Slc25a27, Mrps18a,
Dync2i2, Ube2a, Lsm5, Cilk1, Cadm4, Aspscr1, Kcnab3, Adgra1, Syt17, Timm8b, Impa2, Rbp4, Smim19, Hmgn3, Gpr22, Zkscan3, Ptdss2, Coq7, Cxcl12, Fibp, Npl, Klhl25, Tmem218, Dnajc17, Neurl2,
Med29, Mrpl28, Gnas, Gabra1, Csnk1e, Hspbap1, Slc67a2, Tmem9b, Bcl10, Lhfpl3, Gfer, Ghdc, Acly, Sigmar1, Tbc1d4, Azin2, Dnajc15, Cdh1, Tekt1, Nacc2, Rabac1, Nudt22, Pdk3, St3gal4, Sdr39u1,
Clec11a, Ydjc, Nupr1, Ptgr2, Znhit1, Gpr107, Mtx2, Ccdc71l, Rftn1, Trappc6a, Pianp, Tubg2, Cdkn2c, Cks2, Gpatch2, Tmem183a, Bloc1s6, Mrps23, Mrpl36, Irf6, Mrps16, Rchy1, Msc, Fam234b, Slc35a1,
Bckdk, Six4, Sdhd, Tstd3, Scyl1, St14, Smarcd3, Arl2, Avpi1, Adarb2, Sgtb, Plppr5, Ergic2, Vmp1, Eif2ak1, Nsg2, Sulf2, Ccdc38, Penk, Slc6a1, Oas2, Mrpl55, Nipsnap3b, Fggy, Opa1,
Tyrp1, Mrps12, Acp6, Vps11, Mobp, Vav3, Zc3h3, Ankrd33, Slc41a3, Iqsec2, Lmbr1, Ncs1, Sap30bp, Drd4, Cdc42, Dach1, Pmf1, Elmod1, Pop5, Spsb4, Gadd45g, Tmem74b, Bckdhb, Mrpl39, Fmo2,
Ndufs8, Mrpl49, Commd9, Mrps7, Fabp5, Commd8, Pnkp, Mpdu1, Smoc1, B4galt4, Gins2, Coprs, Reep5, Zfyve19, Glmp, Sult2b1, Spring1, Chchd5, Mrpl58, Msto1, Nsmf, Eaf2, Lnx1, Inpp4b, Nenf,
Pcdha8, Grik3, Ccdc106, Fbxo17, Kif1a, Mapkapk2, Panx1, Cit, Dusp12, Iscu, Ergic1, H2aj, C1qtnf2, Skap2, Marchf4, Crk, Yif1b, Lyrm9, Lrba, Amz1, Dhrs7b, Dusp15, Slc24a3, Fahd1, Nectin4,
Esrrg, Guk1, Mettl5, Acd, Prdx3, Nubp1, Rassf5, Tfap2b, Zdhhc1, Klc1, Ccne1, Il17ra, Coq5, Dnaja3, Borcs6, Tradd, Trpm6, Nsl1, Igsf3, L3hypdh, Rasgrf1, Ublcp1, Nhp2, Ranbp1, Spa17,
Bcl3, Adcy5, Rprm, Cebpb, Med28, Rcan2, Mpg, Mrpl51, Ostc, Mpc1, Abcb4, Ppp1r13l, Urm1, Pip4k2a, Kctd13, P2rx3, Hscb, Srxn1, Dusp23, Echs1, Lipa, Ptprk, Aplp1, Plch2, Taf10,
Cib2, Mrpl14, Rrm2b, Etfb, Gdpd5, Galnt10, Bri3, Ogfr, Dlg4, Gnpnat1, Gad2, Ddx25, Ntn1, Acyp1, Fam131c, Chd1l, Selenos, Fam162a, Pink1, Dscam, Atxn2, P4htm, Gpr12, Lamtor2, Tmem177,
Syngr3, Atg5, Rpp21, Megf9, Asgr1, Rbm4b, Smn1, Ppp1cc, Rfc3, Atn1, Slc6a13, Rdh14, Epm2a, Map4k2, Snhg10, Arhgap1, Ndufb1, Crybb3, Rpl18, Urgcp, Pdzd11, Lemd1, Dnajc19, Laptm4a, Plpp4,
Ndufa3, Tnni3, Pcid2, Tmem69, Gabrg2, Arhgef15, Cend1, Eef1akmt2, Rgs3, Dyrk1b, Cdk14, Pnpo, Bzw2, Gatb, Capn10, Mrnip, Polr3c, Rfk, Hsd17b12, Nabp2, Pde4a, Magi1, Lhfpl5, Tomm7, Get3,
Scnn1b, Mthfd2l, Dapk2, Cebpzos, Mycn, Trpt1, Ctxn1, Carf, Coa8, Pcgf1, Dnajc8, Alg10, Ajap1, Tmem192, Ccdc90b, Gtf3c6, Hunk, Rpn1, Gfod1, Crtac1, Rom1, Clmp, Sp2, Bcas2, Map3k14,
Ndufc2, Egfl8, Ldhd, Ltbp4, Pigv, Mmd, Scnm1, Rbks, Plcg2, Ogg1, Pitpna, Ikbkb, Il22, Frs3, Rabep1, Ramp2, Rab18, Dph7, Phospho2, Cisd1, Rnf141, Ap5s1, Ndufc1, Mrpl9, Ppp1r11,
Snrnp25, Meox1, Praf2, Cox16, Glrx, Calm3, Galnt18, Rad23a, Mmab, Gprasp3, Dkkl1, Ndufs5, Dcxr, Gabarap, Spsb1, Vstm2l, Ppil1, Rnf114, Nt5c3b, Coch, Arhgap11a, Cyp46a1, Itgb3bp, Qpctl, Dnajc5,
Cd164l2, Myl4, Polr2i, Dnaaf2, Ndufb2, Hes6, Dnlz, Spryd4, Clstn3, Mri1, Dbp, Coro6, Tmub1, Tgm2, Ly6e, Pkmyt1, Armcx5, Adam28, Khdrbs3, Mtcp1, Flrt2, S100a13, Atg4a-ps, Pdgfra, Gatd1,
Kank1, Rab27b, Mmp24, Pus1, Accs, Ly6g6e, Alkbh7, Dcbld1, Riox2, Med21, Sema4a, Selenot, Ccdc71, Asb13, Cdkl1, Thsd7a, H2ac19, Nectin2, Fkbp6, Cnih2, Cmc1, Galk2, Tbc1d7, R3hdm4, Proser2,
Sntg1, Pdha1, Igf2bp3, Cidea, Cnnm4, Bace1, Ndufa6, Tmem196, Sgpp1, Poldip2, Uchl3, Marchf11, Lsm2, Tfap2a, Stard5, Rbbp4, Anapc13, Glce, Atox1, Bcas1, Sorcs3, Fkbp2, Ift22, Tusc1, Pllp,
Gjd2, Fam43b, Zdhhc5, Ifitm2, Stx8, Dcun1d1, Oprl1, Tro, Timm17a, Nudt8, Tfr2, Hspe1-rs1, Gosr2, Cotl1, Slc39a14, Ndufa8, Nubp2, Tpgs1, Ddo, Actn1, Manf, Lysmd4, Afg3l2, Sdhaf2, Calm2,
Grin1, Mmgt1, Rasgef1c, Nrip3, Cited1, Pip5k1b, Pofut2, Spag7, Rab33a, Xkr4, Hddc3, Abhd10, Arl4a, Capzb, Tnfaip2, Magel2, Mmp2, Cygb, Gorasp2, Atp23, P2ry14, Dnajb12, Apoo, Cspg4, Tmed2,
Kirrel3, Adgrl3, Bgn, Pcsk5, Slc35b2, Ndufb8, Tomm5, Trim67, Macrod1, Snapc2, Selenof, Tmem200a, Mef2b, Pja1, Maged1, Nme1, Emc6, Pfdn1, Dll1, Tmem143, Rhof, Celf6, Tagln3, Hs3st2, Hrh3,
Commd1, Cfap298, Nt5c2, Golph3, Sult4a1, Khdrbs2, C8g, Zfand5, Epcam

Gene set: Mouse Cerebellum Stellate And Basket Cell Markers PMID19013282
Study: PMID:19013282
